CPC012 VCAP 6H-BRD-A51777634-10.0
Homo sapiens, Enrichr library LINCS L1000 Chem Pert

Set type: genes differentially expressed after treatment with a drug or compound
Resource: https://clue.io/

Up-regulated or higher (20):
ABCA5, ADCK2, ADH5, APC2, CCT8L2, CCZ1, CD53, CDC14B, CDC25B, CEP72, CFH, ENPP1, FAIM, FAM135A, GHR, GRN, ID4, MEST, PDIA5, TLCD3A

Down-regulated or lower (12):
ANK2, ECEL1, IL16, CD4, SMNDC1, CDK10, ADRA1A, DEFB1, CD80, FAM234B, ATP9B, MYL9
